Organism: Rattus norvegicus
Source: Enrichr library DrugMatrix
Set type: genes differentially expressed in rat or human cells and tissues after a compound
Resource: https://ntp.niehs.nih.gov/drugmatrix/

Up-regulated or higher (328):
Cd74, Fads1, Cpq, Aifm1, Ctsc, Sdcbp, Chmp5, Anapc11, Puf60, Cisd1, Ppp2ca, Bckdhb, Serp1, Smim14, Ndufb5, Mrpl15, Bkgd, Kifc1, Arpc1a, Atp5f1c, Cox7b, Mal2, Cela1, Mrfap1, Oxa1l,
Irf2bpl, Vps51, Plpp2, LOC120102456, Tmem183a, Perp, Mrps25, Mrps33, Atp5mc1, Depp1, Lyplal1, Slc27a2, Nfib, Bckdk, Esd, Vamp2, Gars1, Alb, Fbxo9, Pacsin2, Ptdss1, Mtch2, Tmlhe, Pacc1, Pdia3,
Ptgds, Ubl3, H2ax, Cnot2, Zfp36l2, Rab5if, Rps17, Slc25a10, Cpd, Cln6, Ptpn11, Slc22a12, Cryab, Ndufb10, Acss2, Zfp36l1, Dynll2, Rpsa, Selenof, Lsm14a, Gclc, Ppp2cb, Copg1, Nrep, Swi5,
Ehhadh, Bcap31, Tmem147, Cdh1, Arl6, Cd99l2, Tmem126a, Sf3b2, Hspe1, Adamts1, Hk1, Mpp1, Fuom, C20h6orf136, Trappc1, Atp5f1d, Glod5, Apoe, Banf1, Haus4, Snrpb, Uxt, Dram2, Gadd45a, Lman1,
Hmgb2, Dync1i2, Thnsl2, Srrm2, Tcf19, Exosc5, Slc30a9, Echs1, Hmgn1, Hadh, Rab11b, Mrps23, Apoc1, Mrpl10, Lrpap1, Atp5mc3, HIST1H4B, LOC103690178, Trir, Rbbp7, Dusp7, Hp, Stmn1, Arid2, Prlr,
Acsl1, Atp5f1a, Snx3, Rnf5, Slc3a1, Tmbim6, Ssr2, Pyroxd2, Ak3, Dync1li2, Klk1b3, Agtrap, Snx5, Selenop, Ctdsp1, Wbp2, Ndufa10l1, Atp6v1c2, Scoc, Sat2, Psma1, Sdhd, Cyp4a8, Glb1, Cul3,
Mrpl3, Iah1, Tsen34, Msmo1, Maf1, Emc3, Glul, Acta2, C13h1orf115, Rnf130, Ugdh, Anp32e, Pdcd6, Cyp4f6, Gatm, Cth, Bex3, Slc7a9, Adi1, Dnajc9, Galnt11, Gdi2, Prc1, Dhtkd1, Marchf6,
Hnrnpf, Ethe1, Mccc1, C18h18orf32, Lig1, Rab29, Canx, Pgrmc1, Tns1, Ldhal1, Hspa4, Sult1c2a, Slc22a1, Pecr, Ldhb, Vmp1, Eef1b2, Cox7a2l, Gamt, Pitrm1, Auh, Mtmr6, Ranbp1, Hprt1, Naxd,
Park7, Spp1, Phb2, Mrpl53, Nme2, Rpp14, Psph, Tnfsf13, Atp6v1c1, Camk2n1, Fth1, Tpm4, Snw1, HIAT1, Sostdc1, Serf2, Syvn1, Pcbp1, Mrps12, Slc35b3, Retsat, Zfp36, Rnf10, Id3, Cryz,
Ubxn6, Tfrc, Acsl3, Cd63, Rps11, Scd2, Ermp1, Acat1, Ciao2b, Ran, Uhrf2, Copb2, UGT1A6, Fos, Gucy1b2, Srsf5, Higd2a, Lamp2, Pkig, Mpc1, Isoc2b, Zfand6, Fam111a, Taldo1, Aldh6a1,
Mrpl14, Rps19, Ywhah, Micos10, Btbd1, Rdh16, Anp32a, Psme3, Egr1, Btg2, Cnot8, Hikeshi, Ptger3, Mrps16, Gc, Pold4, Erlin1, Arf4, Usp8, Aldh3a2, Dmgdh, Plau, Lrpprc, Mpnd, Scrn2,
Fmo3, Sc5d, Mrpl43, Trim28, P4hb, Dus1l, Nptxr, Hpn, Lias, F3, Dpp7, Clta, Uso1, Gtf2h5, Ptgr2, Comt, Atad1, Gnb1, Cxxc5, Mif, Larp4b, Wdr83os, Senp6, Bnip3l, Junb,
Rtl8a, Cstb, Dcxr, Atp6v1a, Cycs, LOC690109, Tmem205, Snx2, Hsbp1, Sdhb, Fcf1, Ier2, Hibadh, Atp5mc2, Rexo4, Akr1a1, Bmal1, Rpl10, Skap2, Ccni, Rps3a, Hnrnpa1, Rpl29, Npm1, Ctsd,
Txnip, Tubb4b, Rnasek

Down-regulated or lower (272):
Aadat Acaa2 Acad8 Acadl Acadm Acadvl Acp5 Add3 Ahcy Akr1b1 Akr7a3 Alas2 Alcam Anpep Ap2m1 Apcs Arl2bp Aspg Atp5mf Atp5pb Atp6ap2 Atp6v0e2 Baz1b Bpgm Bri3
Btbd2 C1h11orf58 C1qa C1qc Calb1 Chd1l Chpt1 Churc1 Clk4 Cltrn Cmbl Cnn3 Col4a1 Col6a3 Coq8b Cox10 Cp Crtap Csrp1 Ctsh Ctsl Ctss Cubn Cx3cl1 Cxcl12
Cyp2e1 Dao Dapk1 Dars1 Ddc Ddi2 Decr1 Defb1 Degs1 Dhrs1 Dio1 Dpp4 Dusp3 Dynll1 Egf Ehd1 Eif4g2 Enpep Epcam Eps8 Etnk1 Fahd1 Fahd2a Fam98a Fbh1
Fbln5 Fbp1 Fkbp5 Flna Fmc1 Fmo1 Fxyd2 G0s2 G6pd Gal Gbe1 Ghdc Golga7 Gsap Gss Gsta2 Gsta3 Gstp1 Gstt3 H1f0 Hadhb Hao2 Hdip1 Hmga2 Hnmt
Hnrnpk Ibsp Ide Igfbp3 Igfbp5 Igsf11 Inmt Ints13 Ip6k1 Irf7 Itm2c Itpa Ivns1abp Jade1 Jagn1 Jtb Kcna2 Kdelr2 Kiaa1191 Klc1 Klc4 Kmt2b Lamp1 Ldha Lmbrd1
LOC100910973 LOC685548 Lrp2 Lypla2 Lyz2 Map4k3 Mat2b Mdh2 Mgat3 Mgp Mpdu1 Mrpl17 Msl2 Msrb1 Mtmr11 Myh9 Nat8f3 Ndrg1 Ndufa3 Ndufa5 Ndufaf8 Ndufb11 Ndufb7 Ndufb8 Nedd4
Nedd8 Nipsnap1 Nit1 Nlgn2 Nlrp6 Nomo1 Nr1h4 Numb Oplah Osgin1 Ostf1 Palm2akap2 Pccb Pck1 Pcolce Pi4ka Pitpnb Pklr Plcg1 Pnpla2 Popdc2 Ppp1cc Ppp1r1a Prdx2 Prkra
Prodh2 Prph Psma2 Psma6 Psmb3 Psmc1 Psmd2 Psme1 Ptcd3 PTHR1 Pts Pttg1ip Pxmp4 Rac1 Rbis Rbm10 Reck Rfx7 RGD1564906 RGD1565889 Rheb Ripk4 Rnf128 Rnf19a Rnh1
Rpl12 Rpl32 Rpl35a Rpl6 Rps10 Rps20 Rps6 Rps8 RT1-Da S100a4 Sar1b Sert1 Sfrp2 Shmt2 Slc22a18 Slc22a2 Slc25a30 Slc37a4 Slc38a2 Slc7a12 Slc7a7 Smad5 Smagp Smpd1 Sod1
Sparc Spp2 Sptbn1 Stard10 Stk10 Stt3b Sub1 Tacr1 Tagln Tceal9 Tcp1 Tff3 Tgm2 Tgoln2 Thada Tln1 Tmed10 Tmed2 Tmed7 Tmed9 Tmem167b Tmem223 Tmem256 Tmem50a Tmem51
Tnc Tpm2 Trak1 Trappc6a Tsc22d1 Tst Ttyh3 Txn1 Ubqln1 Ufsp2 Uqcrc2 Uqcrh Urod Usf2 Vdac2 Vim Washc5 Wdr13 Wls Xpo7 Xylb Ybx3

Gene set: Azauridine-1500 mg/kg in CMC-Rat-Kidney-3d
